Organism: Homo sapiens
Source: Enrichr library Table Mining of CRISPR Studies
Set type: hits from tables of published CRISPR screens

Genes (10):
ATP6AP2, GRIN2A, WDR62, SNRPB, ARSA, GABRB3, FMR1, CRH, ATXN8OS, MECP2

Set: Variation hgvs causing nomenclature examples, PMC5448149 (Table1)
Study: PMC5448149
